Organism: Homo sapiens
Source: BioGRID ORCS
Library: Avana (CRISPRn, knockout, Cas9)
Format: Pool, negative selection
Genes scored: 17670
Analysis: CERES
Hit criterion: Score.2 (FDR) < 0.05
Study: Meyers RM (2017), PMID 29083409

Hits (2050):
PSMB3, RAN, BUB3, WEE1, PSMA1, AIRIM, TRMT112, RPL12, NCBP2, SS18L2, DBR1, CCT3, CDC45, ESPL1, SARS1, KPNB1, CDC123, POLR2L, GINS2, RPS20, SNRNP200, RPL23, EIF2S1, RRM2, PRPF8,
PSMA3, RFC3, PSMD14, DONSON, VPS25, PSMA6, FARSB, DYNLRB1, SPC24, TOP2A, FAU, POLR2B, YARS1, LTO1, ETF1, TBC1D3C, CDK1, SNRPF, SNRPD1, LUC7L3, SYS1, PSMB4, POLR1C, DPAGT1, MASTL,
RNGTT, TIMELESS, KIF18A, POLR2J, SFPQ, RUVBL1, UTP4, POLR2I, RACK1, RPS29, WDR82, SRSF2, SBDS, NELFB, MIS18A, RUVBL2, LRR1, NEDD1, PRPF31, KIF11, CIAO1, PSMD7, CDCA8, CCT4, UTP15,
TXNL4A, SF3A1, DDB1, RRM1, NFS1, POLR2E, SNRPB, GPN2, POLR3A, ARL2, LSM2, RPA1, RNPC3, ZMAT2, POLR3H, RPA2, RPP21, RPL37, PAFAH1B1, RPS13, VCP, MYC, UBL5, ZPR1, SNRPA1,
ATP6V1F, CHAF1B, TIMM10, AARS1, MMS22L, POLD3, RPS9, PCNA, SNRPD2, PRPF19, GINS1, DUT, PRELID1, RFC2, RRP12, XAB2, MAD2L2, QARS1, LYRM4, TBCB, ACTL6A, BUD31, CARS1, CHEK1, EEF2,
CDK7, SEC13, PHF5A, DHX37, DTL, RPL4, AURKB, NARS1, CDC16, DNAJC17, MCM5, RPL11, PLK1, ELP5, SF3B5, HNRNPK, SMU1, INTS11, U2AF2, SF1, CNOT3, NEDD8, PPWD1, CIAO3, RSL24D1,
INTS3, PRIM1, PSMD4, DHX33, PRPF38B, MED30, PDRG1, ATP6V0C, ALDOA, NCAPG, MED11, PRPF6, CDC23, DDX56, SF3A2, CHMP6, RABGGTB, CFAP298, CDC5L, CDC27, ANKLE2, EIF2B3, DDX49, MAK16, ARMC7,
RPL9, TCP1, PSMA2, PSMA5, NIP7, SAE1, EXOSC8, SF3B4, RPS19, SLC39A7, POP5, DDX55, HYOU1, GUK1, BIRC5, TUBB, XPO1, PRC1, INTS9, ISCU, PSMG4, NUDT21, HSPA9, TSR1, RPS16,
WDR18, SNRPE, RPL18, RPL27, RPAIN, EIF5, COPA, DHDDS, MCM2, POLE2, POLR3K, CPSF4, RPS6, PSMA7, PUF60, TXN, POLR1A, PWP2, PFDN2, ORC6, NUP43, CDC7, NACA, SF3B3, CKAP5,
WDR43, RPS11, SRSF7, ANAPC11, PPA1, VHL, POLR2D, COPB1, BUB1B, TARS1, PDCD11, PPP2R1A, SRP14, TAMM41, POLR3B, AFG2B, ATP6V1B2, RPS15A, RPLP2, TRAPPC1, DPH3, LSM7, ECD, PSMA4, CLNS1A,
RPL10A, RMP64, CDK9, TRAPPC3, MARS2, NSF, SNU13, EXOSC4, ATP6V1A, PRPF38A, CENPN, EIF4A1, CHMP2A, DDX54, HAUS1, EIF3A, SEH1L, RAD21, WDR55, SOD1, NOP56, URB1, RCC1, EIF3G, TRNT1,
SRSF1, SRSF3, ELP3, SNRNP25, GGPS1, ELOB, ACTR1A, MCM7, CPSF1, SRBD1, SPC25, KARS1, CIAO2B, TINF2, SMC2, RPL7, FBL, UBTF, UBE2N, COPS6, BRF2, SUPT6H, RAD9A, PELP1, HAUS5,
RPL31, DHX8, MED8, RPL8, NR2C2AP, ATP2A2, SNAPC5, PRMT5, USP36, LONP1, EIF3I, DHX15, DYNC1H1, NUP85, NCBP1, GPN1, DAD1, POLR2G, NOL10, COPB2, MTREX, WDR77, RAE1, DTYMK, RPL14,
RPS25, CDC20, RPL24, ACTR2, CCT2, CPSF3, OSGEP, PSMD13, ILF3, ALG2, ELP6, TRRAP, IARS1, ERH, DDX47, PCBP2, RBM22, CLTC, H3C15, TNPO3, SNAPC1, YJU2, PCBP1, GTF2A2, CENPW,
CCNA2, NUP133, SSU72, ATP1A1, KANSL3, SNRPC, MMS19, RNMT, COPS5, POLR2A, MTOR, RAD51D, ELP1, DMAP1, WNK1, DDX10, XRCC6, HDAC3, GEMIN5, SNRNP27, SEC61A1, TTC27, KTI12, RPS28, TONSL,
CSNK2B, RPL17, LSM8, RPN1, PKMYT1, WBP11, MARS1, CSE1L, SNW1, EFTUD2, CWC22, WDR74, WDR12, TUT1, PRMT1, XRCC3, SAP30BP, PSMD3, HSPA5, MTBP, ARIH1, RTCB, SENP6, USP5, RPA3,
NUP93, HSPE1, SMC4, TAF1C, YARS2, ACTR6, PSMD6, CRCP, MCM4, RPL32, ZBTB11, ZNHIT2, RPAP1, ALG11, BUD23, RBM14, CENPK, CDIPT, CENATAC, MCM6, FDXR, CHD4, MSTO1, PHB1, RPS12,
CTU2, POLR2C, SF3B1, NOP58, NDOR1, RPL3, CLP1, ARF4, PDCD2, WDR5, EIF3CL, ANAPC4, DDX42, RPL38, SAP18, EPRS1, CTCF, TOMM22, NOL9, SPOUT1, SNAPC2, POLR1B, RPP40, PSMC5, PMPCB,
PPP1R12A, SDE2, SACM1L, SSRP1, EIF3B, EIF3D, COPS3, CPSF2, ATP6V0B, NOC3L, PAK1IP1, RPS17, CRKL, NAA15, ILF2, SRSF10, CDAN1, RPS27A, RPL18A, IARS2, GPN3, UTP20, EIF2B2, RABGGTA, NOP10,
TARDBP, EIF3E, CSTF3, TRAPPC4, MDN1, YKT6, GSPT1, NUS1, PPIL4, PSMC3, VARS1, RPL5, FNTB, PKM, NMD3, CDT1, TARS2, RPL23A, NDC80, SYMPK, CAPZB, MRPL21, WDR75, ACTR8, RPL13,
CIAPIN1, SNF8, HNRNPU, RACGAP1, SNRNP70, LSM3, TUBG1, GAPDH, RPLP1, SUPT5H, TUBGCP2, TANGO6, OIP5, SART3, IMP4, RBM8A, WDR1, EIF1AD, NPLOC4, POLE, PAXBP1, FEN1, ATP6V1G1, PPP1R10, CHMP5,
WDHD1, NCAPD3, CMTR1, NOL6, RANGAP1, SRP54, RPLP0, PCID2, RBM39, TAF6, PPP1R7, RFT1, TBC1D3H, MED6, PLK4, ABCE1, NOC4L, COPS8, U2AF1, GINS4, RBM25, CHERP, RPS8, RAD51, TMA16,
ZNF830, GTF3C6, DYNC1I2, KIF23, PSMD11, ELAC2, METTL16, METTL14, IMP3, SMARCB1, PAM16, HARS1, TAF8, NAA50, RSL1D1, NELFA, HNRNPM, INTS4, MOCS3, RPL19, CHCHD4, PMF1, SEPSECS, SPCS3, KRR1,
PPP1R8, NOP2, RBBP5, SNRPG, RPS24, TOMM40, IK, PABPC1, NVL, GPS1, COPG1, RPS18, PPP4C, URM1, UBA2, SRSF11, INTS5, SON, LETM1, GNB1L, PSMG3, KIN, XPO5, SBNO1, GEMIN6,
CDC37, ATP5ME, HNRNPC, EEF1A1, DDX41, SKIC8, NUBP2, RAD51C, BANF1, GINS3, CSTF1, ZMAT5, RPL7A, RPP14, ZNF207, RAB6A, TICRR, NAPA, NXF1, URI1, RPL35, FERMT2, SLU7, GTF2B, TPX2,
ALG1, NUP205, FOXD4, RFC5, ATP5F1D, RPP30, DHPS, DCTN6, CHAF1A, PGS1, MRGBP, PI4KA, EIF5A, EXOSC2, THOC7, XRN2, DNAAF10, PABPN1, ATR, MRPL33, RPL27A, ESS2, TRIAP1, NUP88, EIF6,
TTI1, RBMXL1, TOP3A, GRPEL1, ACTB, PSMC6, UBE2I, MAD2L1, RPL37A, PPP1R2, PES1, UBE2M, ROMO1, SRP72, RPS3, GARS1, ANAPC2, ELP2, TRAPPC11, PHB2, CRNKL1, NUTF2, NAT10, PTPN23, NLE1,
SNAPC3, TOPBP1, MCM3AP, CHMP4B, UBR4, MED17, MRPL12, PSMD1, SUPT16H, H2BC11, CNIH4, EEF1G, TRAPPC8, RPS15, CFLAR, PMPCA, NOP16, NIFK, TSEN54, CDCA5, MNAT1, WDR3, EXOSC5, ZNHIT3, DCTN5,
ARCN1, UTP3, IPO7, HEATR1, TRAIP, MED22, TELO2, RPTOR, MRPL10, HAUS3, VPS41, POLD2, TTK, THOC3, MRPL57, HSPD1, SCFD1, TBCA, PYROXD1, EIF4E, AFG3L2, CDC42, PFDN6, ALG14, CDC73,
DDX18, MRPL43, RPS14, PPP1R11, RPL26, BCL2L1, ZCRB1, AHCTF1, CACTIN, TMEM258, MRPL39, HJURP, INTS7, UPF2, DARS1, POLR3F, PAF1, SF3A3, PELO, MTPAP, VPS18, GTF2H4, INTS1, NOP14, INCENP,
VPS45, ZC3H8, POLR2H, NUF2, TTF2, HSCB, CENPA, ESF1, EIF2B1, NHLRC2, CHMP3, SEM1, SLC7A6OS, CUL2, SUPV3L1, YEATS4, SGO1, PDAP1, AURKA, BYSL, ATP5F1B, POLR3C, POLA2, UTP18, ITGAV,
EXOSC10, POLR2K, AK6, SYF2, SHQ1, THOC1, AQP7, SMC3, NCAPH2, ATP6V1E1, INTS8, DDOST, RAD17, CDC6, SMG1, AFG2A, RIOK1, MED9, C3orf38, C19orf25, PPP6C, MED18, SASS6, PSMD2, ERCC2,
FARSA, PPAN, CCT8, ST20-MTHFS, MRPL53, HAUS6, SMG6, TRAPPC5, ZNG1B, FAM86B1, SMN2, NHP2, RPS3A, XRCC5, MIS18BP1, SLC35B1, MPHOSPH10, UPF1, RAC1, MRPS21, CINP, EXOSC6, EXOSC7, VPS28, UFD1,
PIK3C3, HNRNPL, UBE2L3, COPZ1, MED4, HINFP, EIF3M, MRPL49, SNRPD3, SMARCE1, ISY1, BRD4, POLR1F, ALYREF, BMS1, TUBGCP5, CUL1, NCAPG2, GTF2E1, GRWD1, SF3B2, PLRG1, C19orf53, FCF1, ADAT2,
MRPS23, PSMB7, BANP, PSMB5, LSG1, POLD1, PSMG2, TOMM20, DDX23, TSPYL5, GEMIN4, STX18, CCNK, BRF1, MIS12, PSMB2, TBCD, WDR7, BRAT1, PTPMT1, LSM11, RBM48, KRI1, SEC61G, GTPBP4,
RRN3, TBL3, COPE, PPP2CA, ZNF217, ARHGEF7, WARS1, HUS1, MCM3, NOB1, MFAP1, SRFBP1, ARFRP1, RBBP4, POTEG, GJA3, DICER1, DDX11, CCNH, SRP68, TERF2, LSM6, INTS14, PPP1CB, ARPC4,
SRRM1, EIF3H, EIF4A3, HSPE1-MOB4, UQCRH, AP2S1, FGFR1, NRBP1, EARS2, MRPL4, RARS2, EIF2B4, DDX24, METTL3, UTP23, ORC5, IPO13, THG1L, PRPF40A, SNUPN, EWSR1, UBC, SARS2, TUBGCP4, SNAPC4,
PNPT1, RRP1, SKP2, AGAP6, TTI2, TIMM44, VPS33A, MRPL18, HGS, RPS2, RBBP8, MRPL20, TTC4, ZNF559, MED26, HAUS4, TAF10, KRABD5, THOC5, SF3B6, TBCC, AKIRIN2, GFM1, DHX9, PSMB1,
AARS2, RPS5, COPS4, KAT8, PRPF4, NCAPD2, NRDE2, CTDP1, NRF1, DSN1, RPN2, VPS51, RPL36, DDX6, INTS2, VIRMA, PSMG1, EMC3, TPRKB, CFAP20, STX5, EIF3F, RBM19, FBXO5, MEPCE,
NOL7, NUBP1, SNRNP35, FARS2, HYPK, SPCS2, SART1, CCDC86, AQR, ATP5F1E, ZBTB35, U2SURP, CCAR1, TPI1, CENPC, GRB2, EIF2B5, HSP90B1, MRPS11, GTF3C5, DCTN2, PSMC1, NSA2, RPAP3, BARD1,
MRPL16, CEP131, RPP38, RTF2, ZNF407, RRP7A, FIP1L1, THAP1, RPF2, TAF5, IPO11, NUP107, CYCS, MRPL13, MLST8, PTCD3, ATP5F1A, EBNA1BP2, FXN, PSMC2, VPS4A, NSMCE1, USPL1, VARS2, RPS23,
PREB, DDX20, NUP54, RPAP2, ISCA2, TP53RK, LARS1, MRTO4, ANAPC1, MRPL27, RPL15, GAK, ZNF492, NBPF3, 729574, RIOK2, TUBGCP3, PFDN1, TBC1D3B, RPL34, NDC1, HLA-C, CTR9, YPEL5, AP2M1,
RCL1, VMA22, DDX59, SUGP1, HMGCS1, IPO9, MRPL15, CHMP7, SUMO2, DCTN3, DDX51, COG3, TPR, YJU2B, ARPC3, CCT6A, SETD1A, EMC7, TIPIN, MRPS14, LARS2, SRP9, LENG8, TXNL4B, INTS15,
DHX16, BNIP1, ZWINT, EXOSC9, PPIE, MYBL2, ZBTB17, JAZF1, E2F3, METAP1, UBA3, RARS1, CPSF6, MTG2, EMC1, GET3, RTRAF, CEBPZ, CSNK1A1, GPX4, SMNDC1, NAE1, UBAP1, TAF2, EPN3,
PPP1R15B, TIMM13, TSEN34, DR1, RBBP6, LAMTOR3, CTDNEP1, PSMD8, PRPF3, BOP1, ATP5MF, WDR73, TRMT5, RIC1, NOL11, RNF8, ANKRD20A2P, USP39, GFER, TOP1, NAA25, GNL2, FMC1-LUC7L2, BORA, GOSR2,
IFITM2, NOL12, POLR2F, EFL1, NUDC, HAMP, ACTR10, NBAS, TMED7, VMP1, CENPH, TLN1, MRPL17, EIF4G2, TFIP11, LRRC37A3, LTV1, KAT5, H3C13, SGF29, PSMD12, MRPS35, RPS21, KDM2A, PRORP,
MYBBP1A, MRPS6, POLR3E, NSMCE3, NUCB1, NOPCHAP1, GTF3A, KRTAP4-2, PIK3CA, QRSL1, ATP6V1C1, DCLRE1B, TICAM2, H2AC12, XRCC2, TSEN2, PPARGC1B, ECT2, NFYC, CCNB1, TSG101, TFDP1, CLSPN, MCMBP, EEF2KMT,
TIMM9, RPS19BP1, BUB1, FNTA, PARS2, PSTK, CNOT1, OR1J1, FAM25G, OR5K2, NDUFS5, CMPK1, TAF7, MAT2A, CDK2, NAA20, CENPT, NUP62, TUBA1C, CENPE, BRCA2, DHX36, NELFCD, EAF1, TGS1,
H2BC13, PC, PFN1, KCMF1, OTOP1, GALP, LSM5, MED28, PPIH, MED21, RGPD6, NUP98, EXOSC3, RMI1, TRIT1, NUP160, POP1, GTF3C4, PPIL2, PSMB6, CHCHD1, RPL28, RPL36AL, SKP1, ORC1,
OSTC, NCAPH, BCAR1, VMA12, CHORDC1, RINT1, PCF11, PGD, TSLIG3B, INTS6, REV3L, CDK11A, MRPL38, STIL, ALG1L1P, HAUS8, MRPS12, MRPL55, INTS13, TEX10, RFC4, INTS10, RCC1L, GTF2F2, VPS13D,
SPDL1, RHOA, RCOR1, BRCA1, BRIX1, WDR25, MRPL41, NFYB, YRDC, SLC25A26, CCT5, MRPL9, POP4, USE1, TIMM29, SMG5, POLR1H, PDE4DIP, SLBP, STRAP, VRK1, RPE, MST1, MRPL2, RNF4,
RRS1, SP2, CAP1, ATRIP, MVK, SNRNP40, GTF2E2, TADA3, KANSL2, DOLK, EIF4B, SMC5, EP400, RANBP2, WDR33, SDAD1, LSM10, EEFSEC, MIB1, PNKP, PRDM10, NDUFAB1, DNAJA3, RPL30, PHAX,
UBIAD1, RBAK-RBAKDN, CEP192, TSFM, LRPPRC, PSMC4, NOP53, KLC2, FBXO42, MRPS24, PPA2, NUP35, PTPA, TFB2M, DIS3, BCLAF1, HARS2, CCDC174, DDX27, XYLT2, THAP11, TAF1B, MRPL45, GTF2A1, CCT7,
NPEPPS, NCKAP1, CDC40, AASDHPPT, YTHDC1, RBM28, RNF168, HSPA8, TIMM22, TPT1, ZNF284, NAA35, REXO2, SUPT4H1, IFITM3, NOM1, USP8, MRPL34, ATP5F1C, MRPS34, GTF3C2, SRP19, NUP214, PYM1, RPL17-C18orf32,
INO80B, BDP1, CNOT9, KDELR2, DNM2, NUCLEOLIN, AIP, MEN1, SNIP1, GTF2H1, GBF1, PPY, RPL6, ADNP, SNRNP48, DNM1L, SRSF6, MRPS22, NOTCH2NLA, GET1, KRTAP5-7, MED31, SFSWAP, TUBB8, ZNF763,
PNN, EMC6, RPS27, C1QBP, MRPS9, ZNF254, ETFB, LCE1C, NSL1, LAMTOR4, CCS, PHF12, GLRX5, RPS7, RMND5A, MRPS27, GNL3, POLR3D, ZNF442, PPIL1, DENR, HMGCR, MYO1H, MED20, PGAM1,
SMC6, MRPL28, DOHH, ARPC2, HIRA, INTS12, HNRNPH1, SPDYE1, SLC1A5, PPRC1, MED29, AAAS, SUCO, COX17, RPSA, MED7, ATP5PO, ADSL, MRPL32, NBEAL1, TRIP13, HMGN2, CWF19L2, MSL1, MRPL19,
EFR3A, EIF1, RPRD1B, BTBD9, NUP153, MRPL54, MRPL35, AHR, MRPS16, INS, WDR26, ANAPC5, MCRS1, STAT5A, LSM4, METTL1, FOSL1, DNTTIP2, ELP4, MIPEP, CLASRP, TRMT10C, JMJD6, DDX1, CTNNBL1,
UBA52, CYB5R4, CCDC59, ARID3A, RBX1, SLC35B2, H2AX, DDX39B, DNAJC8, ELOC, RRP15, GMPPB, ZNF317, GTF2H2C, ELOF1, DDX52, UTP6, POLG2, DDX5, WTAP, FBLIM1, SUGT1, UBR5, SRRM2, NPAT,
GGTLC2, NELFE, LINC03124, UBXN4, ADAT3, CHGA, CRLS1, DNAJC9, IFT70A, CHTF8, TPP2, KDM8, POU5F1B, ITGB7, NUDT4, PSME1, SEC63, MRPL23, GEMIN7, H2AC20, YAE1, ELMO2, DERL2, WBP1, UTP25,
TMED8, RBM17, LRRC37B, RNASEH2C, RSRC2, RNF20, EDC4, NUP155, POGZ, OPA1, ERCC3, TRMT61A, MRPS7, ZSCAN20, ZNG1C, ENO1, PLA2G10, UBE2D3, SLC35G6, MATR3, MRPS10, UQCRFS1, SRRT, MVD, AHCY,
MRPL46, EXOC4, WDR46, RTTN, OR4F4, OST4, OR7A10, GOLGA6A, HNRNPA2B1, ZC3H18, ISG20L2, URB2, SRF, NOP9, MAEA, SEC62, METAP2, CEP43, OR1E2, THAP12, RNPS1, ACTR3, DPH6, SKA3, ARGLU1,
PDPK1, POLRMT, GAR1, HEMK2, ERAL1, NSUN4, USP37, H2BC14, H2AC4, ZFP90, FAM32A, TRPV3, GSTT2B, CENPX, H2BC4, CTU1, RTF1, TEN1, WDR24, DAP3, MRPS5, STRN, GTF3C3, AATF, RELA,
ORC3, TMX2, FUBP1, SEC61B, ATXN10, ZNHIT6, ATP5PB, MAGOH, PTK2, CUL3, NUMBL, COG2, DCPS, PDCD6, ZW10, SDC1, PNISR, ORC4, DSCR4, NKAPD1, SSBP3, CHMP1A, XPOT, RPL7L1, KLHL11,
H2BC3, VPS72, C1QTNF4, ATP6V1D, MED24, INPP5K, TADA2A, LIMS1, TRIM49C, MRPS18B, HECTD1, H2AC6, MRE11, PPM1E, NOC2L, MRPS26, NPIPA1, PIK3R4, C9orf78, ZFC3H1, MFN2, VPS37A, SSB, UTP11, NDUFAF3,
BRK1, TIPRL, MRPL3, PPP1CA, YBX1, RTEL1, LIN9, GABPB1, WDR83, AGAP5, NUMA1, CWC25, GTF3C1, SLC7A8, ZMYND8, E4F1, TIMCC, OR1D2, HCRTR1, SERBP1, SDHD, ARRB1, SLMAP, KRT10, ZCCHC9,
VPS16, SPRTN, COG1, FDPS, RUMY2, SNRPB2, EIF5B, RNF14, PTCD1, PPP2R3C, DYNLL1, ATP5MG, ATF4, GOLGA8K, PRODH, RAD51B, EGLN2, PPIA, CYP2A13, PALB2, TFAM, CYFIP1, RHOQ, MED1, ACTR5,
STRIP1, RHEB, PRKRIP1, MRPL14, ZRANB2, EXOSC1, EIF4G1, DDX19A, TEDC1, CRIPTO, PRELID3B, YTHDF2, COPS2, TUBA1B, MRPL44, CXXC1, DDX19B, H2BC6, SLC4A5, AAMP, MRPS18A, BUD13, NDUFAF8, HSP90AB1, CYC1,
RBSN, WSCD2, UBE2H, WDR48, DIDO1, BCAS2, TRAF2, ZNG1E, SLC39A5, STIP1, MAU2, POLR1E, PFDN5, WDCP, COASY, ZNF468, PDCD7, TM7SF2, TMEM184A, ABT1, CNOT2, DLG1, ITGB5, NPM1, RAB18,
RNF25, PRP4K, EPOP, WDR4, FDX2, RAB5C, SOX4, GLRX3, NDUFB7, DUSP28, SPTSSA, USP10, COX7C, NDUFB4, GADD45GIP1, KDSR, RSAD1, NOL8, AURKAIP1, OR7D4, GPI, YEATS2, JTB, PSG8, COP1,
ZNF676, ATP6V1H, SRPRB, WDR70, DPH1, TUBGCP6, SCRN2, TTC1, DNAJB6, EMC4, MINDY2, FTSJ3, ANAPC10, ZNF273, RNF5, ATG13, H2AC13, COG4, RNASEH2A, PPIAL4G, PRPF18, DDX21, VEZT, OR2T3, ATG9A,
TTC14, CFD, SDHAF2, GEMIN2, DNMT1, CHTOP, COX5A, EIF2S2, LSP1, NCOA5, DPY19L2, ABCF1, PYURF, TMEM127, DPPA5, ZNF335, CNN2, PRKRA, CBX1, H2AC14, RPUSD4, MAD2L1BP, ACIN1, H2BC15, RRAGC,
BRD8, COX5B, UQCRC1, UCHL5, CRAMP1, WRAP53, MZT1, RAD52, RPL41, EIF5AL1, DET1, ANKRD36, SRCAP, TWNK, CENPS, ARID2, TAF1A, UBE2C, EXT2, CENPP, TBCE, RBM4, MOG, DHX29, DXO,
RPF1, NDUFS3, ATXN7L3, CASC3, MKNK1, LYZL4, SPATA31A6, LURAP1L, INO80, MRPL1, FNBP4, BTF3L4, MRPL24, AIMP1, LIN54, ENY2, PTPN11, SGSM2, CDC25B, STIMATE-MUSTN1, H2AC18, H2AC8, EXOC3, CCDC78, H2BC18,
PTTG1, ESPN, NUDCD3, GPR61, SET, TUBA1A, NPIPA5, ABHD17A, CTAGE9, GTF2F1, HOXD13, NFRKB, ALX3, GGT1, NAF1, NOS1AP, DPH2, COA7, TBC1D28, ALKBH8, DEK, DIMT1, MRPL22, YY1, EIF3J,
SYVN1, ACACA, CCDC144A, RBM42, CCDC137, ARPC4-TTLL3, NAPG, KATNB1, ELL, GOLGA8R, SRRD, CTBP2, BPTF, MTRNR2L1, CFDP1, SURF6, PSMC3IP, MRPL47, CAMLG, NAGLU, PFDN4, MRPS18C, HOXA13, TRIP6, CKS1B,
CXCL14, TAF1D, XRCC1, KANSL1, HECTD2, ANLN, LAMTOR2, ELOA3BP, ANKRD49, POLG, PPAN-P2RY11, DDTL, MRPS2, TRMT6, HMGA1, H2BC10, CTC1, NASP, YME1L1, AOC3, COX6A1, ALG8, DCTN4, TLCD1, NGDN,
CBLL1, ATP5PF, E2F6, XRN1, OR8A1, BOD1L1, STK11, MRPL48, UQCRB, ZSWIM7, MTRF1L, DBF4, ING3, STON1-GTF2A1L, ACTR1B, MEAF6, ZDHHC7, METTL17, PWP1, GPATCH1, CADM4, FAAP100, ATP5PD, IYD, ATL2,
ANKS6, ABCB10, TMSB10, SETDB1, EXOC7, TMEM82, NBPF11, OXA1L, PRAMEF6, PPP1R14B, GPR137, OR8D1, NDUFA2, ZNRD2, ZC3H10, TRUB2, ARGFX, TAF12, OR11H1, LEMD2, RGPD2, PDCD5, TSLIG1, UNC45A, TSSK4,
POT1, DLG5, PISD, SNAI1, CPNE7, MDC1, ANAPC13, OR4F21, ZNF638, DDN, FKBP1A, APC, DRG1, KCTD10, GOLGA8N, HNRNPA0, SIN3A, BLTP2, PDK2, COQ4, PROCA1, ZNF382, PSD4, GSDMA, NFKBIE,
IFNLR1, DNAJC11, ZNHIT1, CFL1, MTG1, SAMM50, MRPS25, CHCHD2, H3C2, EIF3L, TFPT, SFR1, FAM229A, RAD54L, SNRPA, SSBP1, GLE1, COX6C, DOLPP1, H2AC7, ITGA2B, UQCRC2, HSD17B12, CDRT15P3, CCDC9,
ZNF236, GGNBP2, EXOC1, PRRC2A, MRPL40, CMIP, OR4S1, CNEP1R1, BRPF1, TRAF6, UBE2J2, TERF1, NDUFA6, NDUFA11, HEXIM1, NPB, GRAMD1A, USP7, RNF123, MRPL37, BCCIP, MANF, FOXD4L6, BCS1L, DNAJA1

Screen: Cell-essential genes in TCCSUP
To identify gene hits at an FDR < 0.05, ORCS estimated FDRs for the CERES Avana dataset using customized gold-standard positive and negative sets of genes. The custom positive set included genes essential in at least 90% of cell lines in both the CERES Avana dataset (PMID:29083409) and the 10 lines included in Bertomeu et al. (PMID:29038160). The custom negative set included genes essential in zero cell lines from one of the two datasets and in <=10% of the other dataset.
Cells: TCCSUP (Bladder Carcinoma)
Setup: Timecourse, 21 Days
Phenotype: cell proliferation
